Organism: Homo sapiens
Source: CM4AI KOLF21J CRISPRi Gene Perturbation Atlas, Harmonizome

Up-regulated genes (207):
ABCD2, ACVRL1, ADAM29, AGXT2, ALAS2, ALLC, ALX4, APEX1, APOBEC1, ARSI, ASB17, BCAP31, BHLHE40, BLCAP, BPIFC, C1orf35, C1QTNF9, C20orf202, C4BPA, C5orf46, C8orf48, CACNG1, CALHM1, CAPZA2, CBLIF,
CBR4, CBX8, CCDC112, CCL25, CCL27, CD38, CDH9, CDKN2A, CFH, CHADL, CHRFAM7A, CLDN5, CLDN9, CLEC14A, CLRN1, CMTM2, CMTM5, CNN3, COL6A5, COMMD6, COX6A2, CSPG5, CTRB1, CUBN, DDOST,
DDX4, DEFA5, DHX34, DKK3, DLL4, DMRTB1, DNAJC13, DRD3, EIF4EBP2, EMP2, ERVV-1, ESM1, FBXW2, FLI1, FRG2C, FURIN, FXYD2, FXYD3, GALNT5, GLYCTK, GMEB2, GMNN, GRIFIN, HACD1, HBM,
HGF, HIGD2B, HRCT1, ICOS, IHO1, IL1R1, IL7R, IRF5, ISLR, ITGAD, ITGAX, ITIH6, KCNJ16, KCNN4, KCNV1, KLLN, KRT15, KRT27, LAMP5, LAPTM5, LBX2, LGALS4, LGSN, LMOD2, LMX1B,
LRRC46, LRRC70, LRRC74A, LRTM3, LY6G6C, LY6L, MAGED4, MAMLD1, MAP1A, MAP7D2, MAS1, MCHR1, MGAM, MLANA, MR1, MUC17, NCK2, NIPAL4, NKX2-6, NR1I3, NRIP2, OOSP1, OR10A4, OR13A1, OR2AJ1,
OR2V2, OR5A1, OSGIN1, P2RY1, PCBP4, PCDHA3, PCDHGB5, PCF11, PDCD7, PHLPP2, PHOSPHO1, PLEKHG7, PNMA1, POLR3E, PRDM1, PRG4, PRODH2, PRRT4, PRSS38, PTGDR2, RAET1E, RAX, REC114, RERGL, RFX8,
RHOC, RLBP1, RNF112, RNF17, RNF217, RP1, RPS25, RSPH10B, RTP3, SAA4, SEC14L3, SEL1L2, SERPINA11, SERPINC1, SETDB2, SFTA2, SGCG, SGK2, SLC15A4, SLC17A3, SLC22A8, SLC28A2, SLC48A1, SLITRK2, SPATA31A6,
SPMIP10, SRPK3, SRPX2, SSH3, STK24, SYCE1L, TAGLN3, TAS2R1, TAS2R10, TAT, TEX29, THPO, TMEM50A, TMEM86A, TOMM5, TRAPPC2, TRIB3, TRIM31, TRPM8, TSSK1B, UGT1A8, UPB1, URB2, VN1R1, VTN,
VWA3A, WBP11, WNT3, ZC2HC1B, ZFP92, ZNF471, ZNF510

Silenced gene: DDX25
